Gene set: rhodomyrtoxin
Species: Homo sapiens
Database: Harmonizome dataset LINCS L1000 CMAP Chemical Perturbation Consensus Signatures
Set type: small molecule perturbation
Association: gene-small molecule associations by differential expression of gene following small molecule perturbation
Measurement: gene expression by L1000 assay

Decreased expression (1):
- HSPA8 (heat shock protein family A (Hsp70) member 8)
